Organism: Homo sapiens
Source: Enrichr library LINCS L1000 Chem Pert Consensus Sigs
Set type: genes differentially expressed after treatment with a drug or compound
Resource: https://maayanlab.cloud/sigcom-lincs/#/Download

Up-regulated or higher (246):
CD99 AKAP1 PLP2 ABCG1 MMP11 FZD6 ELAVL1 COL1A1 LRRFIP1 INSIG2 COL4A2 PGK1 ZNF107 PTPRF CD52 RNFT1 HDGFL3 MGLL ZNF207 SRSF10 DBI CXADR SLC25A24 UGP2 EDN3
IGFBP3 SLC26A2 GPNMB PTPRK CAPZA2 RGS10 HSD17B2 APPL2 CRIP1 CSGALNACT1 FILIP1L RIN2 IL1R1 VIM CLDND1 EGLN3 BAALC SH3BGRL TSPAN3 NHERF1 NOLC1 TGFBR3 IMPA2 MATN2 GRIA1
DAZAP2 SAP30 ZBTB1 CCNA2 FLNB LIMCH1 MYC COMT TPD52L1 SCP2 ADAT1 DUSP11 CHMP2B LIMS1 MECOM IL1R2 IGFBP5 CYBRD1 GALNT7 ARL6IP5 CPM HLA-DPA1 DSP LBH SFRP1
ANO1 EIF1B TM4SF1 MGP CD164 MRPL15 CAMK2N1 SLC25A5 MGST3 ATP1B3 DDX3X FKBP5 NEK7 CTSC MS4A4A GGA2 SDC2 COX7B A2M AHNAK CALU YBX3 TXN STX4 TMEM123
COMMD10 MALL BCL3 MPC2 BZW1 NMI EMP1 KTN1 ETS2 PHKA1 LYPLA1 GLIPR1 GALNT12 TMEM230 ZMYND11 FGFR2 KRT20 SDHB ITGA6 C1QA PLAGL1 PDGFC DYNLT1 AK4 LAMTOR5
TMEM14B CDC50A EML4 PERP TMEM43 PAICS YWHAH SCD5 DSTN MYCBP CDKN2C CCL18 POLR2K UGT2B17 TAGLN2 HNRNPF ZNF395 CD59 KANK2 MPHOSPH6 CALML5 NETO2 DLD LRIG1 FOXD1
POLR1C HSD11B2 ADAMDEC1 SDCBP CANX TOMM22 ARL5A SLC29A1 FCGBP PDE3B ARL4C ACLY TMED10 CFD FAR2 CD9 NFIB MOB4 ECI2 ARHGAP32 CELSR1 CAV1 ITPR1 CLCA1 SF3B1
SI C1QB STAT3 ATP1B2 GRIA2 PITX1 TNFAIP1 SEC14L2 SERPINB5 IGF2BP3 GDE1 SQLE GREM1 COL1A2 PEX11A APOD SELENOT ATP5F1C SELENOP NOL3 PGRMC1 HPCAL1 SRSF1 TFPI2 EXOC5
ANXA1 PEG10 CYTL1 CCL2 GABRE TRAM1 PHF10 CRYZ SLC16A1 SCAMP1 RETREG1 GCNT3 CTSZ ARHGEF40 APOC1 ASPH HSBP1 BUB1B SERPINE1 SIRPA ITM2C SNX13 GINS1 ARNT2 GJA1
CLIC4 KLHDC8A CABIN1 IFI16 CIB1 MAGEA3 GBP2 TFRC FABP5 GLOD4 CDK2 CPT1A UBE2E3 APOE ME2 GRB14 ATP5MC3 RNASE1 DHRS2 PRAME IER3

Down-regulated or lower (242):
ABCC4, ACTA1, ACTC1, ADGRG2, ADIRF, AGTR1, AHSP, ALAS2, ALDH1A3, ALDH3A2, AMOTL2, APOA2, AREG, ARPC4, ASCC3, ASMTL, ASNS, ASS1, ATG3, ATP2C1, BAG3, BASP1, BCAM, BCL2L1, BIK,
BIN1, BPIFA1, BSCL2, BST2, CAVIN3, CBLB, CCL20, CD19, CD200, CD38, CD93, CDC42EP3, CDH6, CDK14, CEP57, CHAC1, CHST15, CILP, CKM, COBLL1, COX15, CREB3L1, CRISPLD2, CRYAB, CSF2RB,
CST3, CSTA, CTH, CTNND1, CX3CR1, CXCL1, CXCL2, CXCL3, CXCL5, CXCL6, CYB5R1, CYP1B1, DDIT4, DIABLO, DKK1, DLC1, DNAJB1, EIF4G3, ENPP1, EPB41L3, FCN1, FEZ1, FKBP11, FKBP1B, FMO2,
FOS, FPR1, FTH1, FUT1, G0S2, GALNT1, GAMT, GATA2, GATA3, GMDS, GMPR, GNLY, GOT1, GSK3B, GTF2IRD1, GUCY1A1, GZMB, GZMH, HBD, HERC5, HERC6, HERPUD1, HSPA1A, HSPA6, HSPH1,
HYOU1, ICAM2, IFI27, IFI6, IFIT1, IFIT3, IFITM1, IFITM2, IFITM3, IFRD1, IL1B, IL1RN, IL7R, INPP4B, INTS6, ISG15, ITGBL1, JCHAIN, KCNJ15, KCNS3, KIT, KLHL24, KLRF1, KRAS, KRT23,
KYNU, LAMP3, LAT2, LCN2, LGALS2, LRRC15, LST1, LY86, LYN, LYPD1, MANF, MKNK2, MMP1, MMP10, MMP9, MX1, MYCL, MYL1, MZB1, NAV3, NFAT5, NKG7, NR4A1, NUDT4, NUP133,
PAPSS2, PCK2, PCP4, PDGFA, PDGFD, PDIA3, PENK, PF4, PFKM, PGF, PI3, PIPOX, PLBD1, PLEK, PLEKHA5, PLK2, PLXNC1, POU2AF1, PPBP, PPM1H, PPP1R15A, PRKCZ, PRSS23, PSAT1, PTGDS,
PTGER4, PTP4A2, PTPN6, PYROXD1, QPCT, RBKS, RCAN2, RCBTB2, RCN1, RGS2, ROBO1, RPIA, RTN1, RTN2, RTN3, S100A12, S100A8, S100A9, S100P, SCGB2A1, SCGB2A2, SDC1, SELP, SERPINA1, SERPINE2,
SGK1, SHMT2, SLAMF7, SLC38A1, SLC38A10, SLC38A2, SLC4A1, SLC6A14, SLC7A1, SMPX, SNCA, SOCS2, SORBS1, SORL1, ST6GAL1, ST6GALNAC2, STIP1, STS, SYT1, TCTA, TGFBI, THY1, TMEM176A, TMEM176B, TMEM97,
TNFAIP3, TNFAIP6, TNFRSF11B, TNFRSF17, TNKS, TPD52L2, TRIB3, TRIM8, TRIP6, TUBB2A, UBB, UPK1A, VCAM1, VWA8, WDR45, XBP1, ZBTB38

Set: PD-128907
